Gene list: MTHFR
Species: Homo sapiens
Database: Harmonizome dataset CM4AI KOLF21J CRISPRi Gene Perturbation Atlas
Description: methylenetetrahydrofolate reductase (NAD(P)H). The protein encoded by this gene catalyzes the conversion of 5,10-methylenetetrahydrofolate to 5-methyltetrahydrofolate, a co-substrate for homocysteine remethylation to methionine. Genetic variation in this gene influences susceptibility to occlusive vascular disease, neural tube defects, colon cancer and acute leukemia, and mutations in this gene are associated with methylenetetrahydrofolate reductase deficiency.[provided by RefSeq, Oct 2009] (NCBI Entrez Gene Database, 4524)
Set type: gene perturbation
Association: gene-gene perturbation associations by differential expression of gene A following perturbation of gene B
Measurement: gene expression by RNA-seq

Increased expression (200):
PCDHB14, GPR62, TCAF2, SPDYE2B, GJB3, GRAPL, WDR93, TNNI1, CCR4, SHOX2, PRSS57, DMBX1, FCER2, SMLR1, SLC28A2, CHCT1, C1orf105, CSNK2A3, CRYGA, NRROS, FAM167A, ASB15, LRRC61, SYCP2, SLC22A16,
PTGS2, CD300E, RAB41, CDX1, ALOX15, SPINK4, SLC35G6, ADGB, TREX2, EDDM3A, ADAD1, SSMEM1, HSD3B7, ACY3, TTLL8, DLX4, NCF1, OR2B6, NPIPA8, WNT8B, HLX, RHOXF2, WDR38, ASB4, TNFSF8,
IQCF1, C1QTNF9B, RAX2, ST6GALNAC2, AVPR1B, PCDHGA9, CES4A, ASDURF, CCN6, PLAAT2, CFAP97D1, NFILZ, NPIPA6, LOC114841035, DRC5, DOK7, TSPAN1, TNFRSF17, CLEC3A, OR51B5, ANXA13, TLR4, PGC, CFAP45, BARHL1,
C1QTNF8, PLD4, C9, PTH, LRRC71, ACE2, MS4A5, FAM228A, VSIG8, LRTM3, MPP4, BCL2A1, PKDREJ, SULT2A1, LAIR1, ADAM8, SPO11, WFDC6, RETNLB, HHLA2, UBQLNL, EFCAB3, ERICH3, GLYATL3, MYF6,
CABP5, CMTM5, C16orf78, SMR3B, HLA-DQB2, OR52N5, LRRC24, IL18RAP, CLEC18B, SERPINB3, SERPINB5, NYX, MOBP, SLC6A20, CTSF, DLX3, PLA2G12B, C20orf144, PCDHGA2, C9orf50, MC5R, TGM2, KCNJ15, PASD1, ANKRD2,
NLRP9, MAGEC3, RP1, C5orf46, MYOZ2, OR14A2, KIF19, SLFN11, ACTR3C, WFDC11, SLC7A4, KRTAP5-5, SLC10A5, PSORS1C1, TWIST1, ANXA2R, OR4E2, SNAPC2, SPATA6, PDE4DIP, PMF1, DNAL4, RB1, SNPH, NR4A2,
PTCD3, CASP10, ADPRM, RNF43, CCT4, MT2A, SPDYE6, UTS2B, IFIT2, TCERG1, BNIP1, FAM120B, GPM6B, ZFHX3, ABCC1, WDR13, EPHA7, CRTAP, WIPI1, LHFPL3, RPTOR, PDCD6, GJA5, TET3, H2AC25,
TAF12, SRP72, RINL, NDUFA8, ORMDL3, IQGAP2, MARCHF4, SPHK2, NUP35, PIK3C3, MYL12A, PNPO, SGSM2, THAP11, SIDT1, ZC3H11C, FAM107A, TUBA4B, SLC7A9, BGN, DUSP8, ATP1B3, IL20RB, L1CAM, POLR3A

Decreased expression (110):
OVGP1 LDLRAD2 PYGO1 HIPK4 TNFAIP3 KRT222 CST1 CXCL1 GPR20 NEU4 CCDC154 OR56A3 USP50 C8orf74 FOXJ1 B3GNT8 MT1M MYO16 SPINT4 FAM209A BCO1 C20orf204 RIIAD1 NPM2 TTC24
SERTM2 CCN3 LTB ITK MDFIC2 TBX10 AGAP2 FCRLB AMH SLC26A4 P2RX1 CYP3A43 TPTE2 RGP1 CCNB1 CC2D1A LGR6 ECEL1 MARCHF6 WDR20 USHBP1 KIF27 SEMA3C NPAS1 TLCD4
CAB39L TIGD2 DLGAP2 ZNF615 UBE2K CEP83 H6PD ARRDC2 CDX4 ZGLP1 PLXNB2 ESR1 STAB2 ICAM5 MYT1L ALYREF CXXC5 GEMIN6 POU2F3 SLC6A15 RBL2 ARID5A VSTM2A OPTC CYP2J2
MANSC4 KPNA4 NAGLU TMED6 PROKR1 COX7A1 FOXN4 TMEM175 FBXL3 IGLON5 INPP5E TAS2R4 SPECC1 SLC10A3 DCDC1 COL13A1 MAP10 FBRS SMOC1 XPR1 RBBP5 ST6GALNAC6 ABRACL CPEB1 SLC24A1
EXD1 ENPP4 KCTD17 TAFAZZIN CEBPD FXYD7 GRIA1 KCNMB4 LRR1 ZBTB7B
